Set: GTF2I
Species: Homo sapiens
Database: Harmonizome dataset CM4AI KOLF21J CRISPRi Gene Perturbation Atlas
Description: general transcription factor IIi. This gene encodes a phosphoprotein containing six characteristic repeat motifs. The encoded protein binds to the initiator element (Inr) and E-box element in promoters and functions as a regulator of transcription. This locus, along with several other neighboring genes, is deleted in Williams-Beuren syndrome. There are many closely related genes and pseudogenes for this gene on chromosome 7. This gene also has pseudogenes on chromosomes 9, 13, and 21. Alternatively spliced transcript variants encoding multiple isoforms have been observed. [provided by RefSeq, Jul 2013] (NCBI Entrez Gene Database, 2969)
Set type: gene perturbation
Association: gene-gene perturbation associations by differential expression of gene A following perturbation of gene B
Measurement: gene expression by RNA-seq

Increased expression (251):
CASQ2, GFRA3, SIGLEC15, SP100, GNLY, SCNN1D, ZNF467, ALDH3B1, BOLL, TRPV6, ARSF, APOBEC4, VWA3A, DPPA3, PAX7, TMEM86B, DNAL1, ADAM2, OPRM1, APOL6, ITIH2, SPOCK2, TSNAXIP1, ZNF831, CLIC2,
NPY5R, SLC37A2, TLE6, TMEM176A, ROBO4, SOX1, AADACL4, CYP3A4, GAL, SDR9C7, SLC6A2, FBXL8, SSTR1, FGL2, KCNJ9, ZNF101, ANKK1, S100A3, S100A1, SETSIP, HBM, ACKR5, LGALS2, MRC1, CPLX4,
OR4D9, ADH1C, TRIM42, KCNU1, DIRAS2, HAS1, GADL1, TNFRSF9, PTGER1, C1orf146, LCN12, LCN15, FABP12, GYS2, SPMIP11, PLG, AVPR1A, GPX5, CAPN9, MYH7, MGAT4D, RHCE, LMNTD1, ADRB1, RAB36,
ALDOB, EIF2S3B, IRAG2, SPATA31H1, TEX53, IRF2-DT, CD8B2, CTXND1, H3C3, MPIG6B, KASH5, VSIR, STING1, MYL10, SPATA25, CLDN5, CLDN9, POMC, IZUMO4, ACTRT1, PRB1, NRN1, SIX2, HLX, RNF17,
EDAR, PTP4A1, TMEM235, UGT2B7, ZNF705A, CNTN6, ASIC3, WNT9B, TAS1R1, FMR1NB, OOSP2, C6orf118, TMEM236, LY86, PAQR6, GOLGA6D, SERINC4, C11orf16, SLC11A1, CPA3, FIBIN, CLEC18C, FBXO40, C20orf144, KLF1,
CYP2C18, FZD6, DMTN, PRSS54, SLC40A1, TBPL2, OR9Q1, HS3ST6, APOB, AQP7, RELN, FSHR, LY9, OR4D2, NOBOX, LHX2, C1orf105, MYADML2, GOLGA8N, GOLGA8Q, GCNT3, PRSS33, GSTA2, EPHA10, CHIT1,
PTPN20, SLCO2B1, PGR, TG, ZC3H12D, PTHLH, SIGLEC11, TFAP2A, LST1, SHISA3, CIB3, FGF6, PRSS22, GPR78, CYP4B1, NR2F2, GHRH, IFNK, IFNE, RBP3, TTC36, BPIFC, CLEC2A, TGM5, ANXA8,
POU5F2, TEX38, FUT6, BIN2, DEFB134, SLC28A1, PNLDC1, STAP1, CHRNA3, TMEM196, LHX6, RUNDC3A, MUC19, C11orf96, LONP2, TNIP1, PAFAH1B3, S100B, BCAR1, PXK, AS3MT, PTPRN, ANKH, SYT1, JADE3,
CDH13, PTPN13, B3GNT2, MRPL37, SERTM1, NPB, SHLD2, SPAG17, FDXR, CLYBL, TPPP2, SCN1B, CCNF, TTC16, GFAP, USH1G, C17orf107, CFAP96, ITM2A, PHF21A, ADGRL2, ZBTB4, AIF1L, TNFAIP3, MLLT1,
LYG1, PRDM14, ZNF626, SLC48A1, CARF, TMEM255B, TDRP, LRFN5, ARMH4, NHSL1, SAMD12, DNAJC3, GSDMB, FBXO28, B4GALT7, P3H4, RAB3C, PAK1IP1, CUL2, PROS1, SNX29, KCTD3, LSM6, FABP7, HFM1,
TRAF6

Decreased expression (109):
- CCDC170 (coiled-coil domain containing 170)
- CD8B (CD8 subunit beta)
- SIRT2 (sirtuin 2)
- GANAB (glucosidase II alpha subunit)
- HMGN2 (high mobility group nucleosomal binding domain 2)
- SLC16A11 (solute carrier family 16 member 11)
- CTPS2 (CTP synthase 2)
- CHRNB2 (cholinergic receptor nicotinic beta 2 subunit)
- RNASEL (ribonuclease L)
- RASGRF1 (Ras protein specific guanine nucleotide releasing factor 1)
- KCNK15 (potassium two pore domain channel subfamily K member 15)
- CD86 (CD86 molecule)
- CHAD (chondroadherin)
- SFXN3 (sideroflexin 3)
- PDYN (prodynorphin)
- SPAM1 (sperm adhesion molecule 1)
- ELFN2 (extracellular leucine rich repeat and fibronectin type III domain containing 2)
- AANAT (aralkylamine N-acetyltransferase)
- TSPAN8 (tetraspanin 8)
- CCDC42 (coiled-coil domain containing 42)
- PCDHGC3 (protocadherin gamma subfamily C, 3)
- HSPB6 (heat shock protein family B (small) member 6)
- THPO (thrombopoietin)
- TSGA10IP (testis specific 10 interacting protein)
- COX7A1 (cytochrome c oxidase subunit 7A1)
- ATP13A4 (ATPase 13A4)
- P2RY8 (P2Y receptor family member 8)
- PDE6C (phosphodiesterase 6C)
- TBC1D28 (TBC1 domain family member 28)
- KISS1 (KiSS-1 metastasis suppressor)
- CDHR4 (cadherin related family member 4)
- ANKRD63 (ankyrin repeat domain 63)
- TRIM55 (tripartite motif containing 55)
- ODC1 (ornithine decarboxylase 1)
- OCM (oncomodulin)
- RRH (retinal pigment epithelium-derived rhodopsin homolog)
- SSC5D (scavenger receptor cysteine rich family member with 5 domains)
- MCF2 (MCF.2 cell line derived transforming sequence)
- RAI1 (retinoic acid induced 1)
- BCAP29 (B cell receptor associated protein 29)
- RBX1 (ring-box 1)
- PDE4C (phosphodiesterase 4C)
- EPCAM (epithelial cell adhesion molecule)
- GPC6 (glypican 6)
- ETF1 (eukaryotic translation termination factor 1)
- SYT15B (synaptotagmin 15B)
- GLIS1 (GLIS family zinc finger 1)
- SLCO2A1 (solute carrier organic anion transporter family member 2A1)
- GPR162 (G protein-coupled receptor 162)
- CASC3 (CASC3 exon junction complex subunit)
- NHSL3 (NHS like 3)
- NT5C3A (5'-nucleotidase, cytosolic IIIA)
- SNAPC4 (small nuclear RNA activating complex polypeptide 4)
- ARHGDIA (Rho GDP dissociation inhibitor alpha)
- SSR3 (signal sequence receptor subunit 3)
- EMP2 (epithelial membrane protein 2)
- SANBR (SANT and BTB domain regulator of CSR)
- ZNF587 (zinc finger protein 587)
- TTC31 (tetratricopeptide repeat domain 31)
- IFIH1 (interferon induced with helicase C domain 1)
- FZD9 (frizzled class receptor 9)
- PRXL2A (peroxiredoxin like 2A)
- GFRA1 (GDNF family receptor alpha 1)
- RNF181 (ring finger protein 181)
- AGAP1 (ArfGAP with GTPase domain, ankyrin repeat and PH domain 1)
- SFRP2 (secreted frizzled related protein 2)
- CRBN (cereblon)
- LMF2 (lipase maturation factor 2)
- MRAP2 (melanocortin 2 receptor accessory protein 2)
- ZNF232 (zinc finger protein 232)
- SLC35B2 (solute carrier family 35 member B2)
- GTF2I (general transcription factor IIi)
- MARVELD3 (MARVEL domain containing 3)
- ATL2 (atlastin GTPase 2)
- TRERF1 (transcriptional regulating factor 1)
- STAG2 (STAG2 cohesin complex component)
- KATNAL1 (katanin catalytic subunit A1 like 1)
- PI4K2A (phosphatidylinositol 4-kinase type 2 alpha)
- EIF4E (eukaryotic translation initiation factor 4E)
- RHOXF1 (Rhox homeobox family member 1)
- KDM3A (lysine demethylase 3A)
- SPMIP6 (sperm microtubule inner protein 6)
- SPMIP8 (sperm microtubule inner protein 8)
- ADAM11 (ADAM metallopeptidase domain 11)
- DLG4 (discs large MAGUK scaffold protein 4)
- ZIC5 (Zic family zinc finger 5)
- FAM162A (family with sequence similarity 162 member A)
- CD248 (CD248 molecule)
- TMEM221 (transmembrane protein 221)
- GLIPR1L1 (GLIPR1 like 1)
- ECE2 (endothelin converting enzyme 2)
- VPS54 (VPS54 subunit of GARP complex)
- GALNT2 (polypeptide N-acetylgalactosaminyltransferase 2)
- RHBDL3 (rhomboid like 3)
- GALNT13 (polypeptide N-acetylgalactosaminyltransferase 13)
- CPSF4 (cleavage and polyadenylation specific factor 4)
- RAB32 (RAB32, member RAS oncogene family)
- MGAT5B (alpha-1,6-mannosylglycoprotein 6-beta-N-acetylglucosaminyltransferase B)
- CHORDC1 (cysteine and histidine rich domain containing 1)
- SUB1 (SUB1 regulator of transcription)
- PFDN1 (prefoldin subunit 1)
- ZNF559 (zinc finger protein 559)
- LPAR6 (lysophosphatidic acid receptor 6)
- SLC25A29 (solute carrier family 25 member 29)
- SLC38A1 (solute carrier family 38 member 1)
- SOX3 (SRY-box transcription factor 3)
- FAM117A (family with sequence similarity 117 member A)
- PNPLA3 (patatin like domain 3, 1-acylglycerol-3-phosphate O-acyltransferase)
- CDADC1 (cytidine and dCMP deaminase domain containing 1)
